Organism: Mus musculus
Source: Enrichr library SysMyo Muscle Gene Sets
Set type: genes differentially expressed in disease samples or models against controls
Resource: http://sys-myo.rhcloud.com/

Up-regulated or higher (96):
Lrrc52, Mbp, Ncmap, Nrap, Acat1, Hoxa13, Smtnl1, Fzd9, Rgs5, Wnt4, Actn2, Ech1, Myl3, Chrna2, Hoxd9, Hoxd8, Acot1, Vit, Thbs4, Fmod, Myl2, Ptpn3, Plekha4, Pitpna, Pthlh,
Acadm, Sim2, Aldh1a2, Hoxa11, Mpz, Mib1, Arl4d, Pdlim1, Gm11716, Ugt8a, Ndrg1, Cacng1, Bdh1, Pcp4l1, Tnnt1, Mb, Prx, Fxyd6, Acadvl, Akap6, Smpdl3b, Rab15, Fgf1, Plaat1, Pxmp2,
Slc43a2, 5031439G07Rik, Pla2g12a, Tnni1, Idh2, Plin5, Ldhb, Kremen1, Slc25a34, Myh2, Tpm3, Uaca, Slc25a20, Dusp18, Ntmt2, Casq2, Tln2, Esrrg, Tnnc1, Decr1, Myh7, Fhl1, Myl9, Snai3, Cyfip2,
Chrna1, Mal, Otub2, Myl12a, Enox2, Golm1, Adprhl1, Inpp4b, Atp2a2, Myoz2, Hoxd10, Fhl2, Cadm4, Mfap4, Mss51, Nnt, Frzb, Ccdc66, Myl4, Acaa2, Myom3

Gene set: MGS799 Murine age16wk quad high fat diet v WT GSE8524
Study: GSE8524
